Organism: Mus musculus
Source: Enrichr library TF Perturbations Followed by Expression
Set type: genes differentially expressed after knockdown, knockout, mutation or overexpression of the named gene
Resource: http://www.ncbi.nlm.nih.gov/geo/

Up-regulated or higher (273):
Abca1 Abhd3 Acadsb Acot1 Acox2 Acp5 Acsm3 Adamts15 Adamts1 Adgrf5 ADH1A Adrb2 Alas1 Ambp Ang Angpt2 Anks4b Anxa1 Aplp2 Aqp5 Aqp8 Arrb1 Asb13 Aspa Atf3
Atosa Atp1b1 Atp6v0d1 Avpr1a Bicc1 Blnk Bmp4 Btg2 C2 C3 C4bp Calml4 Cbr3 Ccdc3 Ccl2 Ccl20 Ccnl1 Ccrl2 Cd274 Cd34 Cdc42ep2 Cdhr5 Cebpb Celsr1 Cfh
Chchd10 CKMT1A Clec2d Clrn3 Cp Cpeb4 Csrnp1 Cst3 Cst9 Ctsh Cxcl1 Cxcl16 Cxcl2 Cxcl3 Cxcl5 Cyp4b1 Defb1 Degs2 Dhcr7 Dhrs3 Dmbt1 Dpp7 Dsel Dsp Dusp1
Egr1 Ehf Lbp Elf3 Epas1 Ermp1 Ethe1 Fabp1 Fam107a Fam149a Fam234a Fbxo32 Fgfbp1 Fmo2 Fos Fosb Fxyd3 Gabarapl1 Gas2 Gc Gbp2 Gbp3 Gdf15 Glis3 Gnptg
Golt1a Gpd1l Gpr160 Gsta1 Gstm1 Gstm2 Gstt1 Guca2a H2bc13 H2bc4 H3c2 H4c2 H4c3 H4c8 Hbegf Hcar2 Hmgcs2 Hmox1 Hnf4g Hpgd Hpx Hs3st1 Hsd17b14 Hspa1a Hspa1b
Ier3 Ifngr2 Il6 Insig1 Irf1 Isyna1 Jun Junb Kcne3 Rbp2 Klf2 Klhl13 Krt4 Lgals2 Lgals9 Lrrc26 Ltb Lypd8 Lyplal1 Maff Mafk Maob Mptx1 Mtus1 Muc1
Myh10 Myo15b Myo1a Myo1d Myo6 Nadk2 Neu1 Neurl3 Nfkbia Nfkbiz Ngf Nipal1 Nr1i3 NR1I4 Nts Nupr1 Oplah Otop3 P2ry6 Paqr8 Pccb Pdk2 Pdzk1ip1 Pepd Per1
Per2 Pglyrp1 Pigr Pik3r1 Pik3r3 Pip5k1b Pkdcc Pld1 Plekhh1 Plgrkt Plin4 Pllp Pmaip1 Pof1b Polr2k Ppfibp2 Ppp1r13b Ppp1r14d Ppp1r15a Ppp1r1b Prkd1 Prr15l Prss23 Ptger4 Ptp4a1
Pmp22 Rab32 Ranbp3l Rasgef1b Rasl11a Rassf9 Rel Relb Rgs2 Rhou Rhpn2 Rnase1 Rnase4 Rnd2 Zfp36 Rorc Rtl3 S100g Scin Sec16b Sema4a Sema4g Serpina9 Sesn3 Sgpp2
Sh2d4a Slc16a9 Gda Slc37a1 Slc40a1 Slc44a3 Slc4a4 Spint1 Sptssb St8sia4 Stard5 Sult1a1 Sult1c2 SULT1D1P Tapbp Tcp11l2 Tesk2 Tff2 Tff3 Tgm2 Thbs1 Thsd7a Tinag Tlr2 Tm4sf5
Tmem229b Tmem236 Tmem50b Tmigd1 Tmprss2 Tmt1b Tnf Tnfaip3 Tnfsf9 Tnxb Tom1 Tpp1 Tppp Tppp3 Ttc39a Ttr Uap1l1 Ugt1a10 Vil1 Vnn3 Wnk4 Ypel2 Zfp36l1

Down-regulated or lower (222):
Abtb3, Ackr3, Acsbg1, Add2, Adss1, Agpat4, Aldh1l2, Ampd3, Ankrd49, Anln, Ap1s2, Aqp1, Arap3, Arrdc3, Dok1, Atp10a, Avil, B4galt7, Bbs12, Bmper, Btc, Caap1, Cadm1, Camkk2, Cd276,
Cd53, Cda, Cdc6, Cdt1, Celf4, Cenpc1, Cenpe, Cenph, Cenpi, Cep55, Cgref1, Chac1, Chrnb1, Chsy1, Cks1b, Cldn18, Cldn6, Csgalnact2, Ctbs, Cth, Cyp39a1, Cysrt1, Ddit4, Dhh, Dse,
Dynap, E2f7, Ect2, Ehd4, Emp2, Eno3, Ephb6, Eri2, F2r, Fam110c, Fbln2, Fbxo5, Flywch2, Fmnl3, Frmd4a, Fscn1, Fst, Fxyd5, G0s2, G2e3, Gadd45a, Gadd45g, Gatm, Gchfr, Gdpgp1,
GGTA1P, Gjb4, Gpt2, Gpx8, Gsdme, Gsg1, Gsto2, Haus1, Haus5, Havcr2, Hebp1, Hmga2, Hmgn3, Htra1, Ifi211, Ifit2, Igfbp3, Igfbp4, Igip, Il1rn, Jam2, Jdp2, Kcnc2, Knstrn, Kntc1,
Krt23, Krt6a, Lamb1, Lamb3, Lratd1, Lrrc8c, Mir17hg, Mis18a, Mmd, Mmp13, Mmp3, Mnd1, Morc4, Mrc1, Mthfd2, Myl6b, Myzap, Nanos1, Ncapg, Nemp1, Myc, Nptx1, Nxt2, Pacrg, Padi2,
Padi4, Pals2, Parpbp, Parvb, Pck2, Pcolce2, Pdcd7, Pdlim2, Pdp1, Phc2, Pimreg, Pla2g4a, Plce1, Plk4, Plod2, Plscr2, Pold4, Polr1f, Ppp3cc, Prkar2b, Prkg2, Prl, Procr, Prodh, Prrx2,
Psmc3ip, Psph, Ptges, Ptpn22, Pycr1, Qser1, Rab11fip5, Rab31, Rab3b, Rad1, Rad18, Rad51ap1, Rasl11b, Rbpj, Rdx, Rfc4, Rgs19, Rin1, Rnf141, Rnf217, Rpgr, Rtkn2, S100a14, S100a16, Scoc,
Selenom, Selp, Sgcb, Sgo1, Sh3bp2, Sh3yl1, Shroom4, Sigirr, Ska3, Skp2, Slc12a1, Slc29a1, Slc43a3, Slc4a11, Slc7a11, Slc7a5, Snai2, Snhg12, Snhg6, Spag5, Sparc, Sspn, Stbd1, Syt7, Tdrkh,
Timeless, Timp1, Tmprss11e, Tnnt2, Tns4, Trib3, Trim15, Trip13, Tshz1, Tslp, Txnip, Ube2c, Ube2t, Wipf1, Rad51, Xtbd1, Zbtb6, Zcchc10, Zfand4, Zfp647, Zik1, Zwilch

Gene set: WT1 KO MOUSE GSE15326 CREEDSID GENE 2248
Study: GSE15326
